Organism: Homo sapiens
Source: ChEA3 benchmark signatures
Content: genes that go down after a single transcription factor is knocked out, knocked down or overexpressed (GEO study)

Genes (231):
TMEM106B, LEPR, ARSJ, WARS1, IARS1, PSCA, OSBPL8, CENPE, FKBP5, PPARG, CAPN7, DPYD, USP16, TTK, NETO2, ZNG1F, HMGB2, TARS1, SLC30A1, AARS1, PHGDH, DNAJC12, JMJD1C, RNF138, MARS1,
PRELID3B, CDK1, HMMR, EIF4EBP1, PIK3C2A, HLTF, TIMM9, THAP9-AS1, ECT2, MOCOS, C2CD5, SLC38A1, ARHGAP5, GCLC, SEL1L3, ZNF12, XPOT, CBS, CEP55, ACP6, CHD9, TRMT11, PTPRM, COPS2, NEK2,
PSAT1, EPRS1, ANK2, GPSM2, MYBL1, N4BP2L2, TENM1, TMEM260, DNAJC10, CEP70, ZNF33B, SREK1, MSLN, USP25, MTREX, GRB14, LARS1, PYROXD1, USP1, PPWD1, TOP2A, PTER, CCDC91, OGT, ATF1,
VRK2, SLC6A15, AP1AR, MTHFD2L, IMPACT, ASF1A, IFT88, PIBF1, EXOSC8, CTNNAL1, SLC16A5, CSNK1G3, PMS1, C5, LONP1, SMC6, PNISR, MKKS, XIST, ODC1, UFL1, ENOSF1, FAM86B1, SEC63, SLC7A11,
TRIM2, LAMB1, SVEP1, IFRD1, MCCC1, ATRX, DENND1B, SHMT2, PHIP, ZNF165, SLC35E2B, CDKN3, SKIC3, PSIP1, ZZZ3, ZNF638, NR1D2, TASOR, SLC38A2, HNRNPH3, FGF2, KIF21B, DEK, TRMT13, SMC3,
PCK2, SPG11, OARD1, RGPD8, ASPM, SPX, LYRM1, ZNF204P, ZBED8, CEP57, TRMT1L, PKN1, EPS8, RIOX2, SUZ12, CEP290, NPIPB5, APOLD1, STAG2, SYNE3, CDH4, CPD, SLC16A7, POLI, DEPDC1,
WDR19, KIF18A, GOLGA8A, CHAC1, GOLGA8B, RPS6KA2, RAD50, ATP2B1, SMC4, DUS4L, TPR, AVPI1, SMCHD1, REV3L, ZBTB38, TRIB3, ACSL3, KLF9, CEP83, ZFAND1, EVI2B, AZI2, KRR1, RB1CC1, ABCC3,
CASK, KRT15, CLGN, METTL4, NME8, DYNC2H1, SLC6A9, AHR, ECM2, SHLD2, KIF15, GOLGA6L5P, ABCA11P, SLC3A2, GUF1, ASNS, EPCAM, LAPTM5, SLC16A4, TXNIP, UPP1, NOC3L, MANEA, LRRC8D, HPCAL1,
GIN1, HSPA13, MPHOSPH9, KATNBL1, TBC1D15, MTIF2, STC2, TFPI, KIF14, HAUS3, EIF3J, ZNF146, TCEA1, NPIPB3, TTC13, CBX4, MCTP1, CCNB1IP1, DRC8, NCAPG, GLRB, NDC80, TCEA2, ZNF280D, IFT74,
PYCR1, GOLGA8H, ICE2, RBBP8, SLC2A4RG, SLC1A4

Experiment: TP63 OE HUMAN GSE20286 CREEDSID GENE 2455 DOWN
